Set: BRD-A00420644_-666_A549_24.0_h_10.0_um
Species: Homo sapiens
Database: Harmonizome dataset LINCS L1000 CMAP Signatures of Differentially Expressed Genes for Small Molecules
Set type: small molecule perturbation
Association: gene-small molecule associations by differential expression of gene following small molecule perturbation
Measurement: gene expression by L1000 assay

Increased expression (84):
1060P11.3, ABHD4, ACAT1, ADAMTS1, APBB2, ARG2, ARHGEF2, ARMCX1, ASNS, ATF3, ATF4, CA2, CD55, CDKN1A, CEACAM1, CEBPG, CELF2, CLCA4, CYTIP, DDX10, DDX21, DLD, DNAJB9, DUSP5, DUSP6,
EMP1, ERBB4, FHL1, FHL2, FKBP11, FOSL1, GADD45A, GADD45B, GPM6B, GRIA2, HBEGF, HERPUD1, HLA-DPA1, HLA-DPB1, HLA-DQA1, HSPA13, IGFBP6, INHBA, INPP1, KLF4, KLF9, MAFF, MAOA, MICALL1, MME,
PDE4DIP, PENK, PHGDH, PHLDA1, PIP5K1B, PLPP3, PMAIP1, PSAT1, PYGB, RND3, S100A14, S100B, SCRG1, SCUBE2, SERPINE1, SERPINE2, SFN, SLC1A4, SLC6A8, SLC7A1, SLCO4A1, SPARC, STC2, STK39, TICAM1,
TMPRSS2, TNFRSF10B, TPD52L1, TRIB3, TSC22D3, TST, UPP1, WARS1, XBP1

Decreased expression (96):
ADGRG2, AKR1C1, AKR1C2, ALOX5, ASCL1, ASPM, AURKB, BANF1, BIRC5, BUB1, CCNA2, CCNB2, CCNF, CD24, CDH6, CDK1, CDKN3, CENPA, CENPF, CEP55, CILP, COL5A2, CP, CPS1, CRYZ,
CYB5A, DDC, DLGAP5, EMP2, FAM13A, FBXO21, GALNT6, GPX3, GSTA1, GTSE1, H2AC6, H2BC12, H2BC12L, H2BC5, HMMR, HOPX, HSPA1A, IFI44L, IFI6, IFIT1, IGFBP2, IMPA2, KIF11, KIF20A, LBH,
LBR, LOC100505650, LPCAT1, LYPD1, MAD2L1, MAGEA3, MARCKS, MARCKSL1, NCAPG, NDC80, NR2F1, NR2F2, NTS, NUSAP1, PBK, PCSK1, PEG10, PLK1, POLE2, POP5, PTTG1, QPRT, RBP1, RNF167, RRM2,
SERPINF1, SPAG5, SST, ST6GAL1, STMN1, STX1A, TAGLN, TCN1, TM4SF1, TMEM14A, TMPO, TMT1A, TNS3, TOP2A, TRIB2, TUBB, UBR7, UCP2, UGT2B28, VAMP8, WWTR1
